# CRCGN015_MCF10A.TP53.M_24H:B22

Organism: Homo sapiens
Source: Harmonizome dataset Carcinogenome Chemical Perturbation Carcinogenicity Signatures
Set type: small molecule perturbation
Association: gene-small molecule perturbation associations by differential expression of gene following small molecule perturbation
Measurement: gene expression by L1000 assay

5-(4-{2-[methyl(2-pyridinyl)amino]ethoxy}benzyl)-1,3-thiazolidine-2,4-dione 104.84 um perturbation at 24 h in MCF10A.TP53.M (Carcinogenome)

Increased expression (543):
FKBP14, WIF1, WFS1, COMP, SERPINE1, MTHFD2, VGLL4, GLRX, ZBTB35, HLA-DRA, IL1B, HMGA2, PTPN1, NCK2, EGR1, GNB5, ARID4B, MINDY1, TRIB1, CCNF, FOS, ARHGEF2, RBKS, FHL2, EDEM1,
ST6GALNAC2, AARS1, ASNS, SLC25A13, NPC1, LARP6, PRRG1, CHAC1, DLGAP4, CALU, TRIB3, FOSL1, GARS1, STUM, G0S2, STX1A, NUCB2, UNC5B, ADAMTS5, PCK2, FZD10, SPTLC2, PSAT1, RGS16, IBTK,
IER3, DUSP4, INHBE, EIF2B3, CDCP1, STAMBP, GTPBP2, UCHL3, CREB3L2, SLC4A7, PYCR1, LRP10, IFT88, TM4SF20, ANGPTL4, POLD4, SARS1, STC1, SLAMF7, SHC1, RUSC2, EFS, PPP2R5E, EFHD1, SOX9,
INPP1, CAPN1, EXT1, P3H1, MLLT11, ZMIZ1, AKR1C3, MAN2C1, PCOLCE, CDPF1, LSM8, COL6A3, ZNF804A, HIF1A, IBSP, PMAIP1, DDX10, COPZ2, CSF3, TSHR, TERF2IP, FYN, CHPF, GAA, MTFR1,
TENT4A, APLP1, FOXK2, GFPT1, LIF, VEGFC, ZNF135, JMJD1C, ADIRF, ITGA2, IL4R, CCDC68, ZNF385D, MANF, SEC24D, EMC2, RNF170, HSPA13, FGF20, SYNE3, SLC33A1, PLEC, FAM114A1, AGPAT4, HLA-DRB1,
NMNAT2, KDELR3, ENPP1, CPED1, WBP4, HBEGF, GOLGB1, USO1, IGFBP1, ST3GAL1, NR1H4, SERPINI1, VSIG2, IRS1, TNFRSF6B, MAP3K20, NID2, TRO, DNAJB9, BDKRB1, ZBED2, CLDND1, OMD, CCL8, NT5E,
HOXC10, DYNC2LI1, CRELD1, SLC2A2, CCPG1, EGR3, XPOT, EIF4EBP1, POLH, RPAP3, TXNRD1, CD74, ST18, TMEM156, ZNRF2, FBXW7, CEP170, COL5A3, LRRC2, BDKRB2, ACOX2, SLC35A1, IL15RA, OPRPN, RCN3,
MAFF, CCDC85B, TBC1D31, PHGDH, ZFPM2, ECH1, MMP14, BCAS4, PGM3, RTCA, SS18L1, BLTP3B, CSNK1E, VPS51, TESK1, PCBP4, MMP24OS, EPYC, AHI1, YEATS2, ATP9A, CAMK2N1, IL1A, DNAJB14, RFNG,
MNAT1, NLRP4, WDR13, DFFA, KIF3B, DAAM2, UCK2, VEZT, CCL3L3, ZFAND1, CSRNP2, THBS3, COL5A2, CPNE2, CD248, STN1, ORM1, GNG11, ST6GALNAC4, EOGT, HSD17B2, TIPARP, ZDHHC14, LYPLA1-TCEA1, CD72,
SNAI2, USP13, LYRM1, ACADVL, SNPH, DKK4, GLT8D1, INHBA, ATP6V1H, BHMT2, KLRC1, PDE1A, NIT1, TPBG, PAPSS1, SLC2A10, LPAR4, ENPEP, FGF7, ITFG1, ANXA4, GTF2IRD1, TPO, THBS2, ORM2,
TCIRG1, TES, SIL1, GABRA5, DKK2, GATAD1, PXDC1, STAP1, MICAL2, F5, PLEKHS1, LRRC15, MCFD2, CHST1, SH3BP5, FBXL2, TGFB3, SPANXB1, ICAM4, COL18A1, SLC7A11, EDNRA, KIZ, RRBP1, C1GALT1,
PROCR, WBP2, PLXNB3, SLC16A5, GRB7, STX12, SPINT1, LOC122539214, GPR183, TNN, CP, ITGB5, MMP9, ATOSB, SLC22A17, ABHD6, MATN3, COLGALT2, FGA, MAGEH1, GNE, OSBPL2, WIPI1, SHMT2, DMTF1,
DBN1, DDAH2, F7, RABGGTB, SEC24A, CYB5R3, PECR, TWF2, NPAS2, SEMA3E, HMGA1, NAA80, SEZ6L2, TRPS1, ITGA1, CXCR6, DMXL1, LMCD1, ANKRD11, SEPTIN5, TMEM135, RBP4, ANGPTL2, ITIH5, COL11A1,
CRIP2, ZNF91, CCL4, MARK2, INSIG2, ALG11, P3H4, AGAP1, BPTF, SLC39A4, GLT8D2, VAX2, MAPK6, DNAJC4, TXNDC15, NNMT, FGFR1, SHISAL1, DIXDC1, ZNF667, RBFOX2, TMC7, APOLD1, PTGS2, COL6A1,
CDH18, ZNF277, ACAN, TPST2, PON3, APOB, ZNF248, SPANXA1, LYN, TTC28, PLAUR, ZNF665, SSPN, STX4, ITGA5, SASH1, ASS1, PPARD, SCN3A, PIP5K1C, TARS1, COL16A1, PFDN2, CES2, CAMTA2,
OSBPL10, MEAK7, SLC20A1, UFL1, GRB10, REL, CDC42BPB, PIEZO2, DAPP1, ASB8, STAU1, PLXNB2, TMEM39A, ZNF365, AGO2, RYBP, ZNF217, AKAP9, P2RY6, SEC63, NGF, PLA2G12A, ITIH2, PLS3, B4GALT7,
RAB11FIP3, CASK, PPARG, KIAA0040, DYNC2I1, ARG2, LAMA5, MFGE8, NACAD, ASAP2, SERPINA6, MBTD1, SLC22A1, EIF3H, COL4A1, ZNHIT1, TULP3, KRT8, MAPK8IP3, PRRX1, HERPUD1, ID1, SDC2, TOP6BL, S100A1,
SYT5, ZNF430, LAMP5, B4GALT3, CREB5, NR1H3, ARFGAP3, TAF1B, GPRASP1, MSH5, BET1, SLC16A4, COL5A1, ATRNL1, ZHX2, ZNF529, PPIB, IL6, IL1RAPL1, FLT1, MMP10, ARL4D, NPY5R, PLA2R1, EVI2A,
IGSF1, PEDS1, TMEM158, AOX1, LRRN3, HGSNAT, TMED5, PRPSAP1, ZFTA, IVNS1ABP, SLC35G2, C4BPB, ZNF426, MYL6B, GPAA1, RBCK1, SLC35F6, RAD50, TRMT11, SEC24B, DUSP7, TBC1D1, AICDA, POU6F1, SERPINA7,
TMEM94, GOLGA8N, SPEG, TUFT1, NGLY1, SMIM40, PYGB, RHBDF2, SPRED2, ANO10, SLC26A4, HBD, KCNE4, ELMO1, MPHOSPH8, DCAF10, TRIM56, SYT13, VNN1, SETD5, SOWAHC, FBXL7, MMD, SNED1, ZSCAN18,
ATP6V0A4, MAPK12, AMBP, SP140, ADAM9, DCLK1, ST3GAL2, MAGEL2, SLC17A2, SLC14A1, BCOR, ETS1, ITGAV, RBBP8, LNX1, SCGB2A2, ARID3A, SERPINA1, MORC2, PRKG2, MEOX1, PKD1, DNAJC12, HIVEP1, RAB33A,
MICAL3, CYP46A1, OSGIN2, SCN3B, KIAA0319L, EPHA2, MACO1, RB1CC1, TNFAIP6, P4HTM, HHIPL2, EIF4G3, KRT23, ANPEP, CUL7, MAP3K3, BTG3, GREM1

Decreased expression (670):
SMNDC1 COG2 RNF167 CHIC2 HOXA5 LRPAP1 KDM3A EIF5 GADD45B ADRB2 ANKRD10 STMN1 PFN1 ZNF274 CDC45 HEATR1 PCNA KIF20A CD81 TM9SF3 ATP6V0B ILK ASF1B CIAPIN1 ZDHHC6
POLE2 CD320 MAEA POLE3 FAM32A ATF5 DNAJB1 MRM3 ZNF207 TRIM68 HERC6 SNRNP40 KDM3B FPGS FASTKD5 ITGAE TOE1 BIRC5 LRIG1 SEMA4D URB2 PAFAH1B3 STAT1 ADI1 INTS9
MCM3 TOMM22 TXNL4B UQCR10 CCNB2 MYBL2 POLR2B CDC23 SRSF2 TDRD7 PLEKHJ1 DENND1C RNASE7 MRPL34 NOL9 PRPF4 TMEM33 DNAJC15 TEX10 TMEM109 RABIF TACC3 CLUH NOL8 PSME3
RRS1 GTPBP8 PSME1 DDX39A FANCI COQ2 CDK4 RFC2 FAM53C XPA IGFBP2 SPTLC1 KAT7 TSTD2 FRAT2 CDC20 TMX2 TMEM50A MCOLN1 PHF2 ZBTB24 PSMD6 SFTPC GAK TMEM9B
ATRIP TRAF6 SCGB1A1 HSD17B10 UQCRFS1 SUV39H1 CHMP6 TIMM10B ZNF510 NOP14 HDHD3 DHFR RPP30 ANAPC15 CBR3 ADORA3 BID COQ8A GTF3C4 SRSF3 TRMO NDUFS3 RMI1 S100A4 ADGRE5
TSPAN6 ADPGK SYNJ2BP RLIG1 MRPL46 HOXA7 CDK2 NT5DC2 UNC119B SRR FOXM1 SRSF7 PIMREG GLOD4 SPPL2A MTMR14 SRSF9 NUSAP1 USP39 WBP11 MPDU1 TARP NLRP2B GINS3 MAD2L1BP
IRAK1 PLP1 FANCC POLR2L PLSCR1 GINS2 NFIL3 UBR7 FAM168B QDPR CCL17 POLE STARD7 G3BP1 TMCO1 ALG8 SNRPC CENPM CENPS-CORT KIF15 SURF2 SHMT1 ERI2 THAP11 ASB7
CENPU HSPA2 KRT10 HIRIP3 LRRC47 AP5M1 TNIP2 FKBP5 TMEM255A M6PR EMC8 GLI1 NUP62 HSPBP1 LYSET CASC3 IKZF5 PRPF8 ELAVL1 ENTR1 NSDHL ERH ZBED1 UBAC1 NLGN4X
DNAJC11 ENDOG NPC2 SUGP1 POLR1A MCRS1 LIPT1 RPP40 NCAPH MARF1 GTF2A2 AMDHD2 CALM1 RAB8A MAT2B TNFSF12-TNFSF13 UPF1 CWF19L1 EXOC1 RBM14-RBM4 SIGIRR SFTPD SRFBP1 DDB2 TRAF1
EMC6 METTL16 NR2F2 EIF2B1 ELP5 TOR1AIP2 SLC5A6 GPD2 SF3B4 HNRNPF UNC119 ARFGAP2 TRA2B PRRG4 HIPK3 INPP5K MARCO PIGG WDR77 KXD1 ARFIP2 TNFSF12 OCA2 VRK1 CWC25
RIC8A TMX1 NDFIP1 HEATR3 HNRNPK LSM4 USP19 ATP12A TMEM11 CRIPT FAM13B DSN1 IFITM1 TRIM21 GEMIN4 MCMBP ING4 BLM ASTE1 RFC5 METTL17 NAT10 YJU2B GET3 ZC3H4
EGLN1 FKBP6 PPP6C RAD51AP1 LY86 CLN6 PTPRZ1 CTSW RFX5 PRKAG1 ECD KANSL1 NCBP3 RCE1 RBBP4 RABL6 IL2RG NEK2 UPF3B GRHL2 THAP12 DCK CDK1 FN3KRP ZSCAN16
RNF4 RNF113A SLC26A2 CHD3 TESMIN PRPF31 SLC9A8 TMEM164 MAPK1IP1L BCKDHA TIGAR NDUFAF1 NDUFA8 TGFBR2 ANGPTL7 DNAJC9 LGALS9C PITPNA FBLN5 CLN3 DPH2 RAB32 CAB39 ALKBH1 URM1
SRSF6 IDH3B NUBP2 TAF7 SETD4 CDC7 GNPDA1 PTGES3 BABAM1 CCNA2 U2AF2 DNTTIP2 ABITRAM GINS1 PSMB3 TCEA2 BATF3 NOC4L PDLIM2 TAF9 DNM2 TADA2A LIMS2 IGHMBP2 MAPKAPK3
BECN1 NOP2 ERI3 ACTL6A MTA2 MIS12 HAPSTR1 AMACR FLVCR2 DBR1 SYMPK PSRC1 CNPY3 CYCS IRS2 POLR2C DDX42 SMPD2 UTP20 HOXA4 NELFB RCOR3 PARP1 HNRNPH1 ESRP2
TFDP1 FIP1L1 RBBP5 ZNF672 SATB1 FAM174C LY6D YTHDF2 PXMP4 HEXIM1 MRPL12 BAG1 ZNF200 MAPKAP1 FBXO34 SDF4 OTUD3 ABRAXAS2 PSMC3IP ALG9 BEX3 HNRNPAB UBIAD1 TMEM183A CCDC85C
PLEKHA4 MOXD1 SUPT16H TNFAIP8L2-SCNM1 POP5 ORC6 AKAP8 DDX24 ANKFY1 CAPN10 ZNF219 DNMT1 RAB5IF SGK1 SELPLG LETM1 SRRT HERC5 RNF103-CHMP3 MTCH2 ATP5ME KRTAP5-2 IFIT5 JPT2 MED21
SNRPB CENPN FZD7 TOR1A FEN1 TXNDC9 ARF6 SLC25A40 DCHS2 PSME2 COPS7A PRR15L MYZAP PPP2R3C THNSL2 COX16 VCX3A PRUNE1 NCOA1 SSNA1 ANKRD49 RAB27A DCTN4 EFEMP1 ATP6V0E1
PSMD9 BRCA1 MED27 RACGAP1 CERS6 HNRNPA0 INTS3 UBE2M IKBKE PPP2R2A NOP10 ADNP2 TMEM38B CDX2 CSTF2 LCN1 POU4F1 SZRD1 FIRRM CTNNB1 TWNK PELI2 EAPP SLC37A4 SPDL1
BIN3 MIS18A GUF1 SERPINB13 TEFM FXYD1 BCS1L DDX52 INTS12 THRAP3 OIP5 TRIAP1 ECSIT OXA1L RUVBL2 TTI2 C2CD5 NOP56 ARGLU1 SENP3 RASGRP1 SECISBP2 COMMD10 TRAIP EPHX3
MRPS7 TAX1BP3 CDCA3 DHX15 UBP1 UNG TOR1B MKS1 CMTM6 DARS2 SLC27A2 PIK3IP1 RAN CEP70 PSMG1 TCL1B SERPINB8 FCER1A HSPBAP1 ELF2 DDX49 AXIN1 PRMT5 DHX8 FBXW2
CKAP2 SYNE2 RGS2 TRMT5 GPATCH3 CHEK2 YJU2 RAB7A TBCC GOLPH3 POLA1 PRKCH NUP160 LAMP1 ZNF106 HDAC3 ADIPOR2 TRMT2B GNRH2 CTBP1 ECHDC1 HOMER3 DLGAP5 MSL2 CHAF1A
CIRBP DEXI SUPT4H1 POLA2 SRRM1 CAPRIN1 TIMELESS NUDT1 CATSPERZ ARHGAP15 ZNF324 NR2E1 BCL7B TOP2A PISD ARRB1 NPIPB6 TMEM126B ZBTB32 STX17 TMEM106C SLCO2B1 GSTT2B EPB41L2 ZNF263
NDUFB7 HMGN2 COMMD9 SORBS3 CEP76 HSPA14 HNRNPL API5 RNF40 SLC13A2 CTSV CHURC1-FNTB HDHD5 RBM8A RAD23B RAB5C ZSCAN32 GSTP1 GLRX5 OXLD1 ARHGEF16 MRM2 GDF2 CHAF1B GSTA4
SCGB1D1 PSME3IP1 TARBP2 MSRA ZNF574 CAPN9 WDR37 CTSG SAFB2 FUS PTBP1 MUC4 AKT1 MRPS2 CHIA YKT6 PMP2 CD4 EFHD2 S100B DOCK2 HOXA10-HOXA9 GDE1 WTAP CLNS1A
CADM4 CHRNB1 DENND2B SLC25A5 IFITM3 PDSS1 TMPO GABPA CDKN2AIP LILRA2 TESC KANSL2 PSMB6 RNPS1 NRIP3 MRFAP1L1 HS3ST2 HSBP1 CHPT1 TUBB6 TRIM32 WRAP53 APH1A HINFP CTSC
MYNN ARB2A MED9 PSMC1 FOXJ2 USP5 LARS2 CHTOP LSG1 CYP1A1 SIVA1 SYBU CLSTN1 IGFLR1 PGAM4 MARCHF7 MCM6 WDR62 H2AC25 SCTR
